Organism: Homo sapiens
Source: Harmonizome dataset NIBR DRUG-seq U2OS MoA Box Gene Expression Profiles
Set type: drug perturbation
Association: gene-drug perturbation associations by differential expression of gene following drug perturbation
Measurement: gene expression by RNA-seq

Increased expression (50):
- TMEM258 (transmembrane protein 258)
- ROMO1 (reactive oxygen species modulator 1)
- FAU (FAU ubiquitin like and ribosomal protein S30 fusion)
- RPLP1 (ribosomal protein lateral stalk subunit P1)
- RPLP2 (ribosomal protein lateral stalk subunit P2)
- MRPL52 (mitochondrial ribosomal protein L52)
- ATP5MF (ATP synthase membrane subunit f)
- RPL27 (ribosomal protein L27)
- POLR2L (RNA polymerase II, I and III subunit L)
- RPS17 (ribosomal protein S17)
- UQCRQ (ubiquinol-cytochrome c reductase complex III subunit VII)
- TMSB10 (thymosin beta 10)
- ATP5MC1 (ATP synthase membrane subunit c locus 1)
- NAA38 (N-alpha-acetyltransferase 38, NatC auxiliary subunit)
- RPS21 (ribosomal protein S21)
- PSMB3 (proteasome 20S subunit beta 3)
- ELOB (elongin B)
- COX7A2 (cytochrome c oxidase subunit 7A2)
- RPL36 (ribosomal protein L36)
- UQCR10 (ubiquinol-cytochrome c reductase, complex III subunit X)
- S100A2 (S100 calcium binding protein A2)
- UBA52 (ubiquitin A-52 residue ribosomal protein fusion product 1)
- FOXP1 (forkhead box P1)
- RPL35A (ribosomal protein L35a)
- TZMP1 (transition zone microprotein 1)
- MRPL40 (mitochondrial ribosomal protein L40)
- NDUFC2 (NADH:ubiquinone oxidoreductase subunit C2)
- UBL5 (ubiquitin like 5)
- MRPL14 (mitochondrial ribosomal protein L14)
- LGALS1 (galectin 1)
- SNU13 (small nuclear ribonucleoprotein 13)
- DMAC1 (distal membrane arm assembly component 1)
- NDUFB2 (NADH:ubiquinone oxidoreductase subunit B2)
- RPS27 (ribosomal protein S27)
- RPL34 (ribosomal protein L34)
- TIMM10 (translocase of inner mitochondrial membrane 10)
- RPS10 (ribosomal protein S10)
- OST4 (oligosaccharyltransferase complex subunit 4, non-catalytic)
- SNRPD2 (small nuclear ribonucleoprotein D2 polypeptide)
- BLVRB (biliverdin reductase B)
- NDUFA11 (NADH:ubiquinone oxidoreductase subunit A11)
- RSL24D1 (ribosomal L24 domain containing 1)
- RPS26 (ribosomal protein S26)
- RPL27A (ribosomal protein L27a)
- COXFA4 (cytochrome c oxidase associated subunit FA4)
- UBC (ubiquitin C)
- RPL35 (ribosomal protein L35)
- RPS16 (ribosomal protein S16)
- TMEM256 (transmembrane protein 256)
- RPL38 (ribosomal protein L38)

Decreased expression (7):
NFKBIA, LRRC37B, RPL11, PPDPF, SAV1, RXYLT1, TARDBP

Gene list: AE-56-RB57_0.1uM
Dose=0.1uM (Novartis)
